Organism: Homo sapiens
Source: Harmonizome dataset Tahoe Therapeutics Tahoe 100M Perturbation Atlas
Set type: drug perturbation
Association: gene-drug perturbation associations by differential expression of gene following drug perturbation
Measurement: gene expression by RNA-seq

Increased expression (100):
- HMGA2 (high mobility group AT-hook 2)
- CD44 (CD44 molecule (IN blood group))
- DCBLD2 (discoidin, CUB and LCCL domain containing 2)
- TRIO (trio Rho guanine nucleotide exchange factor)
- ERRFI1 (ERBB receptor feedback inhibitor 1)
- PLOD2 (procollagen-lysine,2-oxoglutarate 5-dioxygenase 2)
- STC1 (stanniocalcin 1)
- GBE1 (1,4-alpha-glucan branching enzyme 1)
- KCNMA1 (potassium calcium-activated channel subfamily M alpha 1)
- SIPA1L1 (signal induced proliferation associated 1 like 1)
- CXCL8 (C-X-C motif chemokine ligand 8)
- AHNAK (AHNAK nucleoprotein)
- ITGA2 (integrin subunit alpha 2)
- ABL2 (ABL proto-oncogene 2, non-receptor tyrosine kinase)
- NAV1 (neuron navigator 1)
- MAP4K4 (mitogen-activated protein kinase kinase kinase kinase 4)
- EGFR (epidermal growth factor receptor)
- JARID2 (jumonji and AT-rich interaction domain containing 2)
- RFX8 (regulatory factor X8)
- ENO1 (enolase 1)
- ZBTB38 (zinc finger and BTB domain containing 38)
- ASPH (aspartate beta-hydroxylase)
- NALF1 (NALCN channel auxiliary factor 1)
- HIVEP2 (HIVEP zinc finger 2)
- PITPNC1 (phosphatidylinositol transfer protein cytoplasmic 1)
- EXT1 (exostosin glycosyltransferase 1)
- AGAP1 (ArfGAP with GTPase domain, ankyrin repeat and PH domain 1)
- PTPRM (protein tyrosine phosphatase receptor type M)
- DTNA (dystrobrevin alpha)
- CRIM1 (cysteine rich transmembrane BMP regulator 1)
- MCL1 (MCL1 apoptosis regulator, BCL2 family member)
- RASSF8 (Ras association domain family member 8)
- AKAP12 (A-kinase anchoring protein 12)
- ITGA3 (integrin subunit alpha 3)
- CLMP (CXADR like cell adhesion molecule)
- PPFIBP1 (PPFIB scaffold protein 1)
- SEPTIN9 (septin 9)
- FNIP1 (folliculin interacting protein 1)
- CLIP2 (CAP-Gly domain containing linker protein 2)
- NPM1 (nucleophosmin 1)
- HSP90AB1 (heat shock protein 90 alpha family class B member 1)
- DUSP6 (dual specificity phosphatase 6)
- CDCP1 (CUB domain containing protein 1)
- PALM2AKAP2 (PALM2 and AKAP2 fusion)
- INHBA (inhibin subunit beta A)
- NUMB (NUMB endocytic adaptor protein)
- DOCK5 (dedicator of cytokinesis 5)
- NAV2 (neuron navigator 2)
- EFNA5 (ephrin A5)
- SMYD3 (SET and MYND domain containing 3)
- GPC5 (glypican 5)
- RABGEF1 (RAB guanine nucleotide exchange factor 1)
- BICD1 (BICD cargo adaptor 1)
- ATP2B1 (ATPase plasma membrane Ca2+ transporting 1)
- CAPRIN2 (caprin family member 2)
- UACA (uveal autoantigen with coiled-coil domains and ankyrin repeats)
- SFTPA2 (surfactant protein A2)
- EMP1 (epithelial membrane protein 1)
- SAMD4A (sterile alpha motif domain containing 4A)
- IGF2BP2 (insulin like growth factor 2 mRNA binding protein 2)
- CTNNA1 (catenin alpha 1)
- ZSWIM6 (zinc finger SWIM-type containing 6)
- ARHGAP22 (Rho GTPase activating protein 22)
- SLC4A7 (solute carrier family 4 member 7)
- ASAP1 (ArfGAP with SH3 domain, ankyrin repeat and PH domain 1)
- VMP1 (vacuole membrane protein 1)
- ETS1 (ETS proto-oncogene 1, transcription factor)
- COL6A3 (collagen type VI alpha 3 chain)
- MYO1D (myosin ID)
- ZFAND3 (zinc finger AN1-type containing 3)
- RCOR1 (REST corepressor 1)
- CLIC4 (CLIC family member 4)
- GFPT2 (glutamine--fructose-6-phosphate transaminase 2)
- ANGPTL4 (angiopoietin like 4)
- CANX (calnexin)
- PRKCA (protein kinase C alpha)
- PHLDA1 (pleckstrin homology like domain family A member 1)
- TBX3 (T-box transcription factor 3)
- KPNA4 (karyopherin subunit alpha 4)
- LOXL2 (lysyl oxidase like 2)
- HDAC9 (histone deacetylase 9)
- LRRFIP1 (LRR binding FLII interacting protein 1)
- MYO10 (myosin X)
- HERC4 (HECT and RLD domain containing E3 ubiquitin protein ligase 4)
- RND3 (Rho family GTPase 3)
- YWHAZ (tyrosine 3-monooxygenase/tryptophan 5-monooxygenase activation protein zeta)
- FER (FER tyrosine kinase)
- MACF1 (microtubule actin crosslinking factor 1)
- ATP2B4 (ATPase plasma membrane Ca2+ transporting 4)
- SPOCK1 (SPARC (osteonectin), cwcv and kazal like domains proteoglycan 1)
- ARIH1 (ariadne RBR E3 ubiquitin protein ligase 1)
- KLF12 (KLF transcription factor 12)
- MAGI2 (membrane associated guanylate kinase, WW and PDZ domain containing 2)
- SPTAN1 (spectrin alpha, non-erythrocytic 1)
- MT1E (metallothionein 1E)
- ZNF638 (zinc finger protein 638)
- RERE (arginine-glutamic acid dipeptide repeats)
- FRMD4A (FERM domain containing 4A)
- SPSB1 (splA/ryanodine receptor domain and SOCS box containing 1)
- RASA2 (RAS p21 protein activator 2)

Decreased expression (100):
- SERPINE1 (serpin family E member 1)
- PTMA (prothymosin alpha)
- NDRG1 (N-myc downstream regulated 1)
- IGF2 (insulin like growth factor 2)
- GAPDH (glyceraldehyde-3-phosphate dehydrogenase)
- FN1 (fibronectin 1)
- SPARC (secreted protein acidic and cysteine rich)
- FAM13A (family with sequence similarity 13 member A)
- TMSB10 (thymosin beta 10)
- TGFBI (transforming growth factor beta induced)
- RPL35A (ribosomal protein L35a)
- FTL (ferritin light chain)
- TOP2A (DNA topoisomerase II alpha)
- HSPA5 (heat shock protein family A (Hsp70) member 5)
- COL6A2 (collagen type VI alpha 2 chain)
- GNAS (GNAS complex locus)
- ADM (adrenomedullin)
- NUCKS1 (nuclear casein kinase and cyclin dependent kinase substrate 1)
- COL6A1 (collagen type VI alpha 1 chain)
- GRB10 (growth factor receptor bound protein 10)
- WDR45B (WD repeat domain 45B)
- CALD1 (caldesmon 1)
- WSB1 (WD repeat and SOCS box containing 1)
- ZNF292 (zinc finger protein 292)
- USP3 (ubiquitin specific peptidase 3)
- ACTG1 (actin gamma 1)
- RBPJ (recombination signal binding protein for immunoglobulin kappa J region)
- CENPF (centromere protein F)
- LUC7L3 (LUC7 like 3 pre-mRNA splicing factor)
- RLF (RLF zinc finger)
- FAM162A (family with sequence similarity 162 member A)
- TPX2 (TPX2 microtubule nucleation factor)
- APOLD1 (apolipoprotein L domain containing 1)
- QKI (QKI, KH domain containing RNA binding)
- FLNB (filamin B)
- OGA (O-GlcNAcase)
- PGK1 (phosphoglycerate kinase 1)
- KLF7 (KLF transcription factor 7)
- POTEF (POTE ankyrin domain family member F)
- SLC6A6 (solute carrier family 6 member 6)
- TPM1 (tropomyosin 1)
- UBA6 (ubiquitin like modifier activating enzyme 6)
- TUBB (tubulin beta class I)
- P4HA1 (prolyl 4-hydroxylase subunit alpha 1)
- PDIA3 (protein disulfide isomerase family A member 3)
- BCAT1 (branched chain amino acid transaminase 1)
- ENO2 (enolase 2)
- NAMPT (nicotinamide phosphoribosyltransferase)
- COL1A1 (collagen type I alpha 1 chain)
- MAP3K2 (mitogen-activated protein kinase kinase kinase 2)
- TPT1 (tumor protein, translationally-controlled 1)
- TENM2 (teneurin transmembrane protein 2)
- VCL (vinculin)
- TPI1 (triosephosphate isomerase 1)
- ERO1A (endoplasmic reticulum oxidoreductase 1 alpha)
- IGFBP4 (insulin like growth factor binding protein 4)
- MIS18BP1 (MIS18 binding protein 1)
- CD109 (CD109 molecule)
- MRPS6 (mitochondrial ribosomal protein S6)
- ADAM9 (ADAM metallopeptidase domain 9)
- VDAC1 (voltage dependent anion channel 1)
- RBM39 (RNA binding motif protein 39)
- ANKRD11 (ankyrin repeat domain 11)
- DIAPH3 (diaphanous related formin 3)
- ETV6 (ETS variant transcription factor 6)
- CALR (calreticulin)
- RPL37A (ribosomal protein L37a)
- APBB2 (amyloid beta precursor protein binding family B member 2)
- MAP4K5 (mitogen-activated protein kinase kinase kinase kinase 5)
- SETD5 (SET domain containing 5)
- RPL9 (ribosomal protein L9)
- P4HB (prolyl 4-hydroxylase subunit beta)
- KIF4A (kinesin family member 4A)
- MYL12A (myosin light chain 12A)
- UQCRB (ubiquinol-cytochrome c reductase binding protein)
- RPLP2 (ribosomal protein lateral stalk subunit P2)
- COL7A1 (collagen type VII alpha 1 chain)
- CENPE (centromere protein E)
- IBTK (inhibitor of Bruton tyrosine kinase)
- RPS29 (ribosomal protein S29)
- KCTD9 (potassium channel tetramerization domain containing 9)
- RNF145 (ring finger protein 145)
- IGFBP3 (insulin like growth factor binding protein 3)
- HUWE1 (HECT, UBA and WWE domain containing E3 ubiquitin protein ligase 1)
- MT2A (metallothionein 2A)
- SMC4 (structural maintenance of chromosomes 4)
- HP1BP3 (heterochromatin protein 1 binding protein 3)
- DYRK1A (dual specificity tyrosine phosphorylation regulated kinase 1A)
- NKTR (natural killer cell triggering receptor)
- CYB5R3 (cytochrome b5 reductase 3)
- NPEPPS (aminopeptidase puromycin sensitive)
- AP3B1 (adaptor related protein complex 3 subunit beta 1)
- RIN2 (Ras and Rab interactor 2)
- PRR11 (proline rich 11)
- PNISR (PNN interacting serine and arginine rich protein)
- ASPM (assembly factor for spindle microtubules)
- COL5A1 (collagen type V alpha 1 chain)
- CDC27 (cell division cycle 27)
- UBR5 (ubiquitin protein ligase E3 component n-recognin 5)
- RNMT (RNA guanine-7 methyltransferase)

Gene list: ULK-101_HOP62
ULK-101 perturbation in HOP62 cell line (Tahoe Therapeutics)
